Organism: Homo sapiens
Source: Harmonizome dataset Carcinogenome Chemical Perturbation Carcinogenicity Signatures
Set type: small molecule perturbation
Association: gene-small molecule perturbation associations by differential expression of gene following small molecule perturbation
Measurement: gene expression by L1000 assay

Increased expression (30):
NUDT9, CLPX, FZD7, PRR15L, CARMIL1, LCN2, CHN1, E2F2, CCDC92, STIMATE, PPARG, DYNLT3, POLE2, UBQLN2, CHMP6, JADE2, TXNL4B, CCNA1, EPHA3, HLA-DMA, IKZF1, GPER1, TNIP1, LOC122526780, SKIC2,
MAP3K4, RRS1, CGRRF1, STK10, MKNK1

Decreased expression (31):
TLR4 LDHD ADI1 OXA1L GNAS IARS2 FBXL12 TRAP1 TARBP1 PEG10 AKR7A2 DSG2 PKIG ZNF586 CTSD ABL1 DCK MAP4K4 NT5DC2 TSEN2 GTPBP8 MRPS2 HEATR1 UBE3C MACF1
HMG20B FGFR4 SNX11 STX4 STAT1 CAB39

Gene list: CRCGN010_HEPG2_24H:P11
4,4'-methylene-bis(2-chloro?aniline) 2.42 um perturbation at 24 h in HEPG2 (Carcinogenome)
